BRD-A18328003_GDC-0980_BT20_24_h_1.11_um
Homo sapiens, Harmonizome dataset LINCS L1000 CMAP Signatures of Differentially Expressed Genes for Small Molecules

Set type: small molecule perturbation
Association: gene-small molecule associations by differential expression of gene following small molecule perturbation
Measurement: gene expression by L1000 assay

Increased expression (96):
- CTDSP2 (CTD small phosphatase 2)
- NBR1 (NBR1 autophagy cargo receptor)
- CTSB (cathepsin B)
- MT1HL1 (metallothionein 1H like 1)
- QPCT (glutaminyl-peptide cyclotransferase)
- AZGP1 (alpha-2-glycoprotein 1, zinc-binding)
- ERBB4 (erb-b2 receptor tyrosine kinase 4)
- MXI1 (MAX interactor 1, dimerization protein)
- TBX3 (T-box transcription factor 3)
- SELENOP (selenoprotein P)
- CETN3 (centrin 3)
- MMP9 (matrix metallopeptidase 9)
- BAZ2B (bromodomain adjacent to zinc finger domain 2B)
- TCF4 (transcription factor 4)
- WDTC1 (WD and tetratricopeptide repeats 1)
- CYFIP2 (cytoplasmic FMR1 interacting protein 2)
- KDM3A (lysine demethylase 3A)
- STON1 (stonin 1)
- GBP2 (guanylate binding protein 2)
- MT1F (metallothionein 1F)
- ECHDC2 (enoyl-CoA hydratase domain containing 2)
- MAFB (MAF bZIP transcription factor B)
- SGK1 (serum/glucocorticoid regulated kinase 1)
- MT1X (metallothionein 1X)
- DDAH2 (DDAH family member 2, ADMA-independent)
- IL1R1 (interleukin 1 receptor type 1)
- SOX4 (SRY-box transcription factor 4)
- CLEC2B (C-type lectin domain family 2 member B)
- TNS1 (tensin 1)
- MT1G (metallothionein 1G)
- KLHL24 (kelch like family member 24)
- TMT1A (thiol methyltransferase 1A)
- LYRM1 (LYR motif containing 1)
- GAB2 (GRB2 associated binding protein 2)
- HMOX1 (heme oxygenase 1)
- GPNMB (glycoprotein nmb)
- RNF103 (ring finger protein 103)
- CDIPT (CDP-diacylglycerol--inositol 3-phosphatidyltransferase)
- TXNIP (thioredoxin interacting protein)
- KDM5D (lysine demethylase 5D)
- KDM5B (lysine demethylase 5B)
- LGALS8 (galectin 8)
- GLUL (glutamate-ammonia ligase)
- MAN2A1 (mannosidase alpha class 2A member 1)
- KLHDC2 (kelch domain containing 2)
- HLA-DPA1 (major histocompatibility complex, class II, DP alpha 1)
- RGS5 (regulator of G protein signaling 5)
- 1060P11.3
- ESR1 (estrogen receptor 1)
- EXPH5 (exophilin 5)
- SAT1 (spermidine/spermine N1-acetyltransferase 1)
- GPR137B (G protein-coupled receptor 137B)
- TFPI2 (tissue factor pathway inhibitor 2)
- MAN2B1 (mannosidase alpha class 2B member 1)
- PIK3IP1 (phosphoinositide-3-kinase interacting protein 1)
- GABARAPL1 (GABA type A receptor associated protein like 1)
- KRT15 (keratin 15)
- LEPR (leptin receptor)
- ARID5B (AT-rich interaction domain 5B)
- BCL6 (BCL6 transcription repressor)
- CCNG2 (cyclin G2)
- PLPP3 (phospholipid phosphatase 3)
- RAB31 (RAB31, member RAS oncogene family)
- HSPA1A (heat shock protein family A (Hsp70) member 1A)
- RB1CC1 (RB1 inducible coiled-coil 1)
- PGGHG (protein-glucosylgalactosylhydroxylysine glucosidase)
- C14orf132 (chromosome 14 open reading frame 132)
- HECA (HECA ribonucleoprotein granule regulator)
- KLF9 (KLF transcription factor 9)
- LUM (lumican)
- BEX1 (brain expressed X-linked 1)
- TPBG (trophoblast glycoprotein)
- SEMA4C (semaphorin 4C)
- FOXO4 (forkhead box O4)
- NAV2 (neuron navigator 2)
- CFB (complement factor B)
- TRPS1 (transcriptional repressor GATA binding 1)
- HSPA2 (heat shock protein family A (Hsp70) member 2)
- ATP9A (ATPase phospholipid transporting 9A)
- CCDC28A (coiled-coil domain containing 28A)
- PLEKHA5 (pleckstrin homology domain containing A5)
- MT1E (metallothionein 1E)
- YPEL5 (yippee like 5)
- HBP1 (HMG-box transcription factor 1)
- SYNE3 (spectrin repeat containing nuclear envelope family member 3)
- CDK19 (cyclin dependent kinase 19)
- MYO6 (myosin VI)
- ERBB3 (erb-b2 receptor tyrosine kinase 3)
- CDKN1B (cyclin dependent kinase inhibitor 1B)
- PLCB1 (phospholipase C beta 1)
- RALGDS (ral guanine nucleotide dissociation stimulator)
- MT1H (metallothionein 1H)
- CAMLG (calcium modulating ligand)
- FOXN3 (forkhead box N3)
- LRP10 (LDL receptor related protein 10)
- IFITM1 (interferon induced transmembrane protein 1)

Decreased expression (91):
- ADGRG2 (adhesion G protein-coupled receptor G2)
- AKR1B10 (aldo-keto reductase family 1 member B10)
- AKR1C1 (aldo-keto reductase family 1 member C1)
- AKR1C2 (aldo-keto reductase family 1 member C2)
- AKR1C3 (aldo-keto reductase family 1 member C3)
- ANXA3 (annexin A3)
- ASPH (aspartate beta-hydroxylase)
- ATF5 (activating transcription factor 5)
- ATG3 (autophagy related 3)
- ATP1B1 (ATPase Na+/K+ transporting subunit beta 1)
- BANF1 (barrier to autointegration nuclear assembly factor 1)
- BNIP3 (BCL2 interacting protein 3)
- BZW2 (basic leucine zipper and W2 domains 2)
- C1QBP (complement C1q binding protein)
- CAV2 (caveolin 2)
- CBR3 (carbonyl reductase 3)
- CD36 (CD36 molecule (CD36 blood group))
- CDC42 (cell division cycle 42)
- CDC6 (cell division cycle 6)
- CDK4 (cyclin dependent kinase 4)
- CENPU (centromere protein U)
- CHCHD3 (coiled-coil-helix-coiled-coil-helix domain containing 3)
- CKS1B (CDC28 protein kinase regulatory subunit 1B)
- COTL1 (coactosin like F-actin binding protein 1)
- CSE1L (chromosome segregation 1 like)
- DNAJC9 (DnaJ heat shock protein family (Hsp40) member C9)
- DTL (denticleless E3 ubiquitin protein ligase adapter)
- EFNB2 (ephrin B2)
- EIF1AX (eukaryotic translation initiation factor 1A X-linked)
- ENO1 (enolase 1)
- ENOPH1 (enolase-phosphatase 1)
- FADS1 (fatty acid desaturase 1)
- FEN1 (flap structure-specific endonuclease 1)
- FGFR2 (fibroblast growth factor receptor 2)
- FOSL1 (FOS like 1, AP-1 transcription factor subunit)
- GGCT (gamma-glutamylcyclotransferase)
- GPRC5A (G protein-coupled receptor class C group 5 member A)
- HPRT1 (hypoxanthine phosphoribosyltransferase 1)
- HSPA8 (heat shock protein family A (Hsp70) member 8)
- HSPD1 (heat shock protein family D (Hsp60) member 1)
- ITGB1BP1 (integrin subunit beta 1 binding protein 1)
- JPT1 (Jupiter microtubule associated homolog 1)
- KRT6B (keratin 6B)
- KRT7 (keratin 7)
- LGALS3BP (galectin 3 binding protein)
- LRRC59 (leucine rich repeat containing 59)
- MAK16 (MAK16 homolog)
- MCM3 (minichromosome maintenance complex component 3)
- MLEC (malectin)
- MMP12 (matrix metallopeptidase 12)
- MRPL12 (mitochondrial ribosomal protein L12)
- MUC5B (mucin 5B, oligomeric mucus/gel-forming)
- MYBL2 (MYB proto-oncogene like 2)
- NME1 (NME/NM23 nucleoside diphosphate kinase 1)
- NOLC1 (nucleolar and coiled-body phosphoprotein 1)
- NPR3 (natriuretic peptide receptor 3)
- NRIP1 (nuclear receptor interacting protein 1)
- P4HB (prolyl 4-hydroxylase subunit beta)
- PFN2 (profilin 2)
- PGAM1 (phosphoglycerate mutase 1)
- PGK1 (phosphoglycerate kinase 1)
- PGM1 (phosphoglucomutase 1)
- PKM (pyruvate kinase M1/2)
- PLA2G2A (phospholipase A2 group IIA)
- PPARG (peroxisome proliferator activated receptor gamma)
- PPIF (peptidylprolyl isomerase F)
- PSMG1 (proteasome assembly chaperone 1)
- PYCR1 (pyrroline-5-carboxylate reductase 1)
- RAD51C (RAD51 paralog C)
- RAN (RAN, member RAS oncogene family)
- RANBP1 (RAN binding protein 1)
- RRM2 (ribonucleotide reductase regulatory subunit M2)
- S100P (S100 calcium binding protein P)
- SERPINB5 (serpin family B member 5)
- SERPINE2 (serpin family E member 2)
- SFN (stratifin)
- SMC1A (structural maintenance of chromosomes 1A)
- SNX10 (sorting nexin 10)
- STRA13
- TFRC (transferrin receptor)
- TLCD3A (TLC domain containing 3A)
- TMEM109 (transmembrane protein 109)
- TOX3 (TOX high mobility group box family member 3)
- TPM1 (tropomyosin 1)
- TUBB (tubulin beta class I)
- TYMS (thymidylate synthetase)
- UAP1 (UDP-N-acetylglucosamine pyrophosphorylase 1)
- UBE3C (ubiquitin protein ligase E3C)
- XIST (X inactive specific transcript)
- YWHAH (tyrosine 3-monooxygenase/tryptophan 5-monooxygenase activation protein eta)
- ZWINT (ZW10 interacting kinetochore protein)
